XRK3F2_NCI-H1573
Homo sapiens, Harmonizome dataset Tahoe Therapeutics Tahoe 100M Perturbation Atlas

XRK3F2 perturbation in NCI-H1573 cell line (Tahoe Therapeutics)

Set type: drug perturbation
Association: gene-drug perturbation associations by differential expression of gene following drug perturbation
Measurement: gene expression by RNA-seq

Increased expression (100):
- GAPDH (glyceraldehyde-3-phosphate dehydrogenase)
- EGFR (epidermal growth factor receptor)
- GPRC5A (G protein-coupled receptor class C group 5 member A)
- CYP24A1 (cytochrome P450 family 24 subfamily A member 1)
- CEACAM6 (CEA cell adhesion molecule 6)
- RNF213 (ring finger protein 213)
- NR3C1 (nuclear receptor subfamily 3 group C member 1)
- PDE4D (phosphodiesterase 4D)
- SEMA3C (semaphorin 3C)
- LRP1B (LDL receptor related protein 1B)
- MYOF (myoferlin)
- GULP1 (GULP PTB domain containing engulfment adaptor 1)
- B2M (beta-2-microglobulin)
- IMMP2L (inner mitochondrial membrane peptidase subunit 2)
- EFNA5 (ephrin A5)
- CEACAM5 (CEA cell adhesion molecule 5)
- SP100 (SP100 nuclear body protein)
- EIF2AK2 (eukaryotic translation initiation factor 2 alpha kinase 2)
- RAD51B (RAD51 paralog B)
- PM20D1 (peptidase M20 domain containing 1)
- ARIH1 (ariadne RBR E3 ubiquitin protein ligase 1)
- CXCL8 (C-X-C motif chemokine ligand 8)
- FNDC3B (fibronectin type III domain containing 3B)
- LPP (LIM domain containing preferred translocation partner in lipoma)
- IFI6 (interferon alpha inducible protein 6)
- TPT1 (tumor protein, translationally-controlled 1)
- LGALS12 (galectin 12)
- STAT1 (signal transducer and activator of transcription 1)
- RPS3 (ribosomal protein S3)
- RPS8 (ribosomal protein S8)
- RPS6 (ribosomal protein S6)
- RPL31 (ribosomal protein L31)
- PARP14 (poly(ADP-ribose) polymerase family member 14)
- FOXP1 (forkhead box P1)
- SLC38A2 (solute carrier family 38 member 2)
- ZSWIM6 (zinc finger SWIM-type containing 6)
- KYNU (kynureninase)
- IRS2 (insulin receptor substrate 2)
- HSP90AA1 (heat shock protein 90 alpha family class A member 1)
- AGAP1 (ArfGAP with GTPase domain, ankyrin repeat and PH domain 1)
- DSCAM (DS cell adhesion molecule)
- RPL35A (ribosomal protein L35a)
- RPL37A (ribosomal protein L37a)
- NTN4 (netrin 4)
- SLTM (SAFB like transcription modulator)
- MX1 (MX dynamin like GTPase 1)
- RPS25 (ribosomal protein S25)
- RPLP1 (ribosomal protein lateral stalk subunit P1)
- PLOD2 (procollagen-lysine,2-oxoglutarate 5-dioxygenase 2)
- PABPC1 (poly(A) binding protein cytoplasmic 1)
- NAP1L1 (nucleosome assembly protein 1 like 1)
- RPLP0 (ribosomal protein lateral stalk subunit P0)
- RPS12 (ribosomal protein S12)
- HLA-B (major histocompatibility complex, class I, B)
- CCSER1 (coiled-coil serine rich protein 1)
- SMOC1 (SPARC related modular calcium binding 1)
- SQSTM1 (sequestosome 1)
- NEDD4L (NEDD4 like E3 ubiquitin protein ligase)
- S100P (S100 calcium binding protein P)
- HIVEP2 (HIVEP zinc finger 2)
- MCTP1 (multiple C2 and transmembrane domain containing 1)
- RPL11 (ribosomal protein L11)
- ENO1 (enolase 1)
- DOCK5 (dedicator of cytokinesis 5)
- HERC4 (HECT and RLD domain containing E3 ubiquitin protein ligase 4)
- SLC7A11 (solute carrier family 7 member 11)
- KRT7 (keratin 7)
- TXNRD1 (thioredoxin reductase 1)
- RPL37 (ribosomal protein L37)
- IFI44L (interferon induced protein 44 like)
- RALGAPA2 (Ral GTPase activating protein catalytic subunit alpha 2)
- PMP22 (peripheral myelin protein 22)
- DST (dystonin)
- HDAC9 (histone deacetylase 9)
- FTL (ferritin light chain)
- CAPZA2 (capping actin protein of muscle Z-line subunit alpha 2)
- RPS29 (ribosomal protein S29)
- RPL30 (ribosomal protein L30)
- AREG (amphiregulin)
- CABLES1 (Cdk5 and Abl enzyme substrate 1)
- SMYD3 (SET and MYND domain containing 3)
- SVIL (supervillin)
- MAP7 (microtubule associated protein 7)
- NAALADL2 (N-acetylated alpha-linked acidic dipeptidase like 2)
- PLSCR1 (phospholipid scramblase 1)
- SMAD3 (SMAD family member 3)
- OAS3 (2'-5'-oligoadenylate synthetase 3)
- LOC102724023 (glutamine amidotransferase class 1 domain containing 3B)
- LIMCH1 (LIM and calponin homology domains 1)
- BICD1 (BICD cargo adaptor 1)
- PKM (pyruvate kinase M1/2)
- GPHN (gephyrin)
- SLC12A2 (solute carrier family 12 member 2)
- RPS23 (ribosomal protein S23)
- NCOA7 (nuclear receptor coactivator 7)
- ATF6 (activating transcription factor 6)
- TRIM56 (tripartite motif containing 56)
- ZBTB20 (zinc finger and BTB domain containing 20)
- EPAS1 (endothelial PAS domain protein 1)
- RPS27A (ribosomal protein S27a)

Decreased expression (100):
LAMC2, H1-0, LAMA4, FAM13A, GSK3B, HSPA5, NDRG1, CES1, TOP1, PTPN12, CAMTA1, TMEM165, HDLBP, ITGB1, PTPRM, MKI67, SCEL, NGLY1, ERO1A, ASPH, BRWD3, BIRC6, RBPJ, BRWD1, ZC3H11A,
UBA6, MARK3, WDR45B, SEC31A, SEPTIN2, PRRC2C, ZFC3H1, HSP90B1, WASF2, ZMYM2, RASA2, SRP54, KANSL1, P4HA1, SEMA4B, KDM5B, LMO7, CDCP1, PHLDA1, OGA, ARID2, HNRNPU, OSMR, SEPTIN10, NDE1,
NAMPT, LRRFIP1, PTPRJ, P4HB, RAB1A, STRN3, RIN2, LAMB3, KDM2A, CSNK1A1, MAP3K20, MARF1, SUCO, SLMAP, HYOU1, ADAM17, TSC22D2, PUM2, KMT2E, USP3, ATP13A3, RTN4, FLNB, RPS6KA3, HELZ,
TPD52, GARS1, MON2, RAB27B, MORF4L2, ECT2, PJA2, PTGS2, ROBO1, COPA, YWHAZ, RCOR1, RNF145, TFG, RNMT, ZFAND3, SEC24D, AHNAK, MXI1, ARHGAP32, BLZF1, PYGL, SBF2, CLTC, MBOAT2
